Organism: Homo sapiens
Source: Harmonizome dataset Carcinogenome Chemical Perturbation Carcinogenicity Signatures
Set type: small molecule perturbation
Association: gene-small molecule perturbation associations by differential expression of gene following small molecule perturbation
Measurement: gene expression by L1000 assay

Increased expression (70):
- MAMLD1 (mastermind like domain containing 1)
- INPP4B (inositol polyphosphate-4-phosphatase type II B)
- BPHL (biphenyl hydrolase like)
- HMOX1 (heme oxygenase 1)
- ARID5B (AT-rich interaction domain 5B)
- NUCB2 (nucleobindin 2)
- MMP1 (matrix metallopeptidase 1)
- ACAA1 (acetyl-CoA acyltransferase 1)
- TIAM1 (TIAM Rac1 associated GEF 1)
- MTM1 (myotubularin 1)
- MTHFD2L (methylenetetrahydrofolate dehydrogenase (NADP+ dependent) 2 like)
- ANKRD6 (ankyrin repeat domain 6)
- FBXL2 (F-box and leucine rich repeat protein 2)
- RASGRP1 (RAS guanyl releasing protein 1)
- TBX19 (T-box transcription factor 19)
- DLL3 (delta like canonical Notch ligand 3)
- CASP7 (caspase 7)
- GRIA3 (glutamate ionotropic receptor AMPA type subunit 3)
- HINT1 (histidine triad nucleotide binding protein 1)
- CERK (ceramide kinase)
- ZNF711 (ZFX family zinc finger ZNF711)
- THNSL1 (threonine synthase like 1)
- HSPA12A (heat shock protein family A (Hsp70) member 12A)
- RHEX (regulator of hemoglobinization and erythroid cell expansion)
- ARMCX6 (armadillo repeat containing X-linked 6)
- MAGEC1 (MAGE family member C1)
- UFD1 (ubiquitin recognition factor in ER associated degradation 1)
- GPR171 (G protein-coupled receptor 171)
- MAPT (microtubule associated protein tau)
- SMIM41 (small integral membrane protein 41)
- ARHGAP15 (Rho GTPase activating protein 15)
- PDZK1 (PDZ domain containing 1)
- SLITRK2 (SLIT and NTRK like family member 2)
- TMEM255A (transmembrane protein 255A)
- BCAN (brevican)
- OLIG2 (oligodendrocyte transcription factor 2)
- KLHL27 (kelch like family member 27)
- WNT2 (Wnt family member 2)
- KIAA1549L (KIAA1549 like)
- KRCC1 (lysine rich coiled-coil 1)
- KRT38 (keratin 38)
- CYP2C19 (cytochrome P450 family 2 subfamily C member 19)
- SH3TC2 (SH3 domain and tetratricopeptide repeats 2)
- NVL (nuclear VCP like)
- AKR1D1 (aldo-keto reductase family 1 member D1)
- ZKSCAN4 (zinc finger with KRAB and SCAN domains 4)
- ABI1 (abl interactor 1)
- SP140 (SP140 nuclear body protein)
- COPS4 (COP9 signalosome subunit 4)
- CFHR3 (complement factor H related 3)
- TRPM6 (transient receptor potential cation channel subfamily M member 6)
- HPS5 (HPS5 biogenesis of lysosomal organelles complex 2 subunit 2)
- ZNF184 (zinc finger protein 184)
- KCNA2 (potassium voltage-gated channel subfamily A member 2)
- HSD17B11 (hydroxysteroid 17-beta dehydrogenase 11)
- ERCC6 (ERCC excision repair 6, chromatin remodeling factor)
- SKAP1 (src kinase associated phosphoprotein 1)
- NTAQ1 (N-terminal glutamine amidase 1)
- GPR19 (G protein-coupled receptor 19)
- ZFYVE21 (zinc finger FYVE-type containing 21)
- MATN2 (matrilin 2)
- ATP8B4 (ATPase phospholipid transporting 8B4 (putative))
- C1QL1 (complement C1q like 1)
- GALR1 (galanin receptor 1)
- GFRA1 (GDNF family receptor alpha 1)
- ANKRD28 (ankyrin repeat domain 28)
- MELTF (melanotransferrin)
- ICOS (inducible T cell costimulator)
- ST3GAL6 (ST3 beta-galactoside alpha-2,3-sialyltransferase 6)
- PRR13 (proline rich 13)

Decreased expression (33):
TSPAN4, BASP1, MSN, CHMP4B, PSMB8, CCNB1, ACOT9, CIAPIN1, SLC5A6, PCCB, GDF15, VEGFD, TMEM115, IFRD2, IRS2, IFNGR1, DYNC1LI2, GBE1, MATK, UBE2M, POGLUT2, EFEMP2, MAPKAPK3, HYAL2, TMED1,
SEMA3B, RCN3, VASP, LRRC59, SPRY2, MFHAS1, FBXO31, MMD

Gene set: CRCGN015_MCF10A.WT.HP_24H:M18
cadmium chloride 11.14 um perturbation at 24 h in MCF10A.WT.HP (Carcinogenome)
